Organism: Homo sapiens
Source: Enrichr library LINCS L1000 Chem Pert
Set type: genes differentially expressed after treatment with a drug or compound
Resource: https://clue.io/

Up-regulated or higher (85):
- ABHD3 (abhydrolase domain containing 3, phospholipase)
- ACAA1 (acetyl-CoA acyltransferase 1)
- ANK3 (ankyrin 3)
- ANKRD36B (ankyrin repeat domain 36B)
- APOBEC3G (apolipoprotein B mRNA editing enzyme catalytic subunit 3G)
- AQP3 (aquaporin 3 (Gill blood group))
- ATF3 (activating transcription factor 3)
- ATF5 (activating transcription factor 5)
- BST2 (bone marrow stromal cell antigen 2)
- CAPN2 (calpain 2)
- CCN1 (cellular communication network factor 1)
- CCN2 (cellular communication network factor 2)
- CD44 (CD44 molecule (IN blood group))
- CDKN1A (cyclin dependent kinase inhibitor 1A)
- CFB (complement factor B)
- CHI3L1 (chitinase 3 like 1)
- CLDN10 (claudin 10)
- CLEC2B (C-type lectin domain family 2 member B)
- CLTB (clathrin light chain B)
- CRIP1 (cysteine rich protein 1)
- CSRP2 (cysteine and glycine rich protein 2)
- CTSL (cathepsin L)
- CXADR (CXADR cell adhesion molecule)
- CXCL14 (C-X-C motif chemokine ligand 14)
- DDB2 (damage specific DNA binding protein 2)
- DDX3Y (DEAD-box helicase 3 Y-linked)
- DECR1 (2,4-dienoyl-CoA reductase 1)
- DTL (denticleless E3 ubiquitin protein ligase adapter)
- DYNLT3 (dynein light chain Tctex-type 3)
- EIF1AY (eukaryotic translation initiation factor 1A Y-linked)
- ENO2 (enolase 2)
- ETV5 (ETS variant transcription factor 5)
- FBXO21 (F-box protein 21)
- FGF13 (fibroblast growth factor 13)
- FGFR3 (fibroblast growth factor receptor 3)
- FZD6 (frizzled class receptor 6)
- GCHFR (GTP cyclohydrolase I feedback regulator)
- GLRX (glutaredoxin)
- GLUL (glutamate-ammonia ligase)
- H1-2 (H1.2 linker histone, cluster member)
- HDGFL3 (HDGF like 3)
- HLA-DQB1 (major histocompatibility complex, class II, DQ beta 1)
- HMGN3 (high mobility group nucleosomal binding domain 3)
- HSPB1 (heat shock protein family B (small) member 1)
- ID1 (inhibitor of DNA binding 1)
- IFI27 (interferon alpha inducible protein 27)
- IFI6 (interferon alpha inducible protein 6)
- IFT25 (intraflagellar transport 25)
- KDM5D (lysine demethylase 5D)
- LOX (lysyl oxidase)
- LYPD1 (LY6/PLAUR domain containing 1)
- MDK (midkine)
- MOXD1 (monooxygenase DBH like 1)
- MSH6 (mutS homolog 6)
- MSLN (mesothelin)
- NPTX2 (neuronal pentraxin 2)
- NPY1R (neuropeptide Y receptor Y1)
- OSBPL8 (oxysterol binding protein like 8)
- P4HA2 (prolyl 4-hydroxylase subunit alpha 2)
- POLR2L (RNA polymerase II, I and III subunit L)
- PRKCI (protein kinase C iota)
- PSMB8 (proteasome 20S subunit beta 8)
- RCBTB2 (RCC1 and BTB domain containing protein 2)
- RECQL (RecQ like helicase)
- RNF167 (ring finger protein 167)
- RPS4Y1 (ribosomal protein S4 Y-linked 1)
- S100A13 (S100 calcium binding protein A13)
- SEPTIN10 (septin 10)
- SGK1 (serum/glucocorticoid regulated kinase 1)
- STXBP2 (syntaxin binding protein 2)
- TAP1 (transporter 1, ATP binding cassette subfamily B member)
- TGFA (transforming growth factor alpha)
- TMEM106C (transmembrane protein 106C)
- TMEM45A (transmembrane protein 45A)
- TMSB15A (thymosin beta 15A)
- TNFSF10 (TNF superfamily member 10)
- TPBG (trophoblast glycoprotein)
- TSPAN3 (tetraspanin 3)
- TSPAN4 (tetraspanin 4)
- TUBA1A (tubulin alpha 1a)
- UBE2A (ubiquitin conjugating enzyme E2 A)
- UBE2B (ubiquitin conjugating enzyme E2 B)
- WDTC1 (WD and tetratricopeptide repeats 1)
- WEE1 (WEE1 G2 checkpoint kinase)
- WSB1 (WD repeat and SOCS box containing 1)

Down-regulated or lower (104):
GYPA, NES, TM9SF3, BZW2, TCN1, FHOD3, PPARG, AVEN, CRISP3, CCNB1, AREG, PRMT1, NME4, HS3ST1, ELANE, RHOBTB3, CA2, HBD, PPA1, CYB5A, MPO, KCNN4, TMEM100, MLPH, FASN,
MREG, S100P, ZBTB16, RAD23B, SFRP4, STEAP1, ASCC3, MRPL24, IGKV4-1, LEPR, CD58, HDDC2, FKBP5, COG5, HMBS, EREG, SLC4A1, ABCA8, GALNT10, SORD, RIOX2, MTA1, LTF, PTGS2, MYLK,
NR3C1, ALOX5AP, ACSL1, DHCR7, TFF1, ABCE1, TBC1D4, GALNT7, CA1, EXOSC4, MMP7, XIST, PDSS1, NME1, BOP1, IARS1, SFRP1, ASNS, USP3, LBR, MAP3K5, XBP1, ATP6V1D, IGL, CHI3L2,
RNASE2, SLC25A37, DDX21, NHP2, TFF3, STAM, HMGCS2, DLEU1, HBB, EPRS1, ALAS2, SRI, MRPL12, TKT, APOD, DEFA4, MS4A3, CFD, SPARCL1, LOC728855, UCK2, CXCL5, AHSP, PUS7, CCND2,
VCAN, ACTG2, MYC, OLFM4

Gene list: LJP006 HT29 24H-mitoxantrone-1.11
